Organism: Mus musculus
Source: LncRNA2Target, expression changes after lncRNA knockdown or overexpression

Genes that go up (16):
- Caly (calcyon neuron-specific vesicular protein)
- Dand5 (DAN domain family member 5, BMP antagonist)
- Fam53b (family with sequence similarity 53, member B)
- Fhl4 (four and a half LIM domains 4)
- Fos (Fos proto-oncogene, AP-1 transcription factor subunit)
- Hcn2 (hyperpolarization-activated, cyclic nucleotide-gated K+ 2)
- Ifna13 (interferon alpha 13)
- Nlrp12 (NLR family, pyrin domain containing 12)
- Pfpl (pore forming protein-like)
- Rnf183 (ring finger protein 183)
- Rrm2b (ribonucleotide reductase M2 B (TP53 inducible))
- Slamf6 (SLAM family member 6)
- Sox21 (SRY (sex determining region Y)-box 21)
- Spata31h2 (SPATA31 subfamily H member 2)
- Sprn (shadow of prion protein)
- Uncx (UNC homeobox)

Genes that go down (3):
Lsm2, Ltap1, Tomm22

Experiment: linc1290 experiment 60
